LJP008 A549 24H-NPK76-II-72-1-10
Homo sapiens, Enrichr library LINCS L1000 Chem Pert

Set type: genes differentially expressed after treatment with a drug or compound
Resource: https://clue.io/

Up-regulated or higher (9):
- INSIG1 (insulin induced gene 1)
- CSTA (cystatin A)
- MSMO1 (methylsterol monooxygenase 1)
- AKR1C1 (aldo-keto reductase family 1 member C1)
- AKR1C2 (aldo-keto reductase family 1 member C2)
- TGFBR2 (transforming growth factor beta receptor 2)
- FDFT1 (farnesyl-diphosphate farnesyltransferase 1)
- LDLR (low density lipoprotein receptor)
- GADD45A (growth arrest and DNA damage inducible alpha)

Down-regulated or lower (9):
- SULF1 (sulfatase 1)
- ADIPOQ (adiponectin, C1Q and collagen domain containing)
- LOX (lysyl oxidase)
- CXCL13 (C-X-C motif chemokine ligand 13)
- IFIT1 (interferon induced protein with tetratricopeptide repeats 1)
- VCAN (versican)
- GFOD1 (Gfo/Idh/MocA-like oxidoreductase domain containing 1)
- IFI6 (interferon alpha inducible protein 6)
- POSTN (periostin)
